Organism: Mus musculus
Source: Enrichr library HDSigDB Mouse 2021
Set type: gene signatures collected for Huntington's disease research
Resource: https://www.hdinhd.org/

Genes (25):
- Aldh1a7 (aldehyde dehydrogenase family 1, subfamily A7)
- Asns (asparagine synthetase)
- Atp1a2 (ATPase, Na+/K+ transporting, alpha 2 polypeptide)
- Cdk5rap2 (CDK5 regulatory subunit associated protein 2)
- Cdkn1a (cyclin dependent kinase inhibitor 1A)
- Cdr2 (cerebellar degeneration-related 2)
- Dusp6 (dual specificity phosphatase 6)
- Efhd1 (EF hand domain containing 1)
- F3 (coagulation factor III, tissue factor)
- Frmd8 (FERM domain containing 8)
- Gpnmb (glycoprotein (transmembrane) nmb)
- Grin2c (glutamate receptor, ionotropic, NMDA2C (epsilon 3))
- Hmox1 (heme oxygenase 1)
- Htra1 (HtrA serine peptidase 1)
- Igfbp2 (insulin-like growth factor binding protein 2)
- Igfbp7 (insulin-like growth factor binding protein 7)
- Lrp10 (low-density lipoprotein receptor-related protein 10)
- Nqo1 (NAD(P)H dehydrogenase, quinone 1)
- Olig1 (oligodendrocyte transcription factor 1)
- Paqr8 (progestin and adipoQ receptor family member VIII)
- Pmp22 (peripheral myelin protein 22)
- Slc38a3 (solute carrier family 38, member 3)
- Ugt1a1 (UDP glucuronosyltransferase 1 family, polypeptide A1)
- Ugt1a5 (UDP glucuronosyltransferase 1 family, polypeptide A5)
- Ugt1a9 (UDP glucuronosyltransferase 1 family, polypeptide A9)

Set: Genes Up-Regulated In Htt-N171-19Q Changed Genes In Rat Striatal Neurons GSE1918
Study: GSE1918
